Organism: Homo sapiens
Source: Harmonizome dataset LINCS L1000 CMAP Chemical Perturbation Consensus Signatures
Set type: small molecule perturbation
Association: gene-small molecule associations by differential expression of gene following small molecule perturbation
Measurement: gene expression by L1000 assay

Increased expression (217):
MAP9, COQ3, PDCD10, RBX1, TRIT1, ANAPC10, ACTR10, IFT74, DYNC2LI1, UTP11, CFH, RNF13, PPIC, HPF1, ABI3BP, CMA1, ARL3, ZNF430, DDX43, ZNF778, TMEM14A, RANBP1, PTPRCAP, PFDN4, MEAF6,
ABHD18, DECR1, MRAP, LSM6, DNAJC24, MYCBP, CRYZ, ZNF701, CDKN3, RBMX2, GCA, TPBG, SREK1IP1, ADGRG2, MAPK9, CFAP69, PDCL, VBP1, THOC1, USP14, PPA2, SNRPG, DNAJC8, SMARCE1, COMMD8,
ZFHX2, NLGN4Y, ZCCHC10, PCOLCE2, TRMT9B, MRPL52, CCR6, CD58, RPS29, MED28, PDSS2, FCAR, RFX3, PPID, TOP2A, FKBP14, ITGB3BP, WSB1, PLCXD1, RARRES1, LSAMP, BCCIP, BMERB1, TRAPPC13, FRG1,
TNFAIP6, UFD1, GAS1, ZNF226, OLFML1, CKS1B, MSMB, SPATA7, PAK1IP1, ST20, BPHL, SYNDIG1, SUCLA2, ASH2L, TSPAN31, IL4R, PLAGL1, LARP7, RASGRP2, ODR4, NUDT6, GP5, MED7, NDUFB5, FKBP3,
BEND5, TNFSF14, S1PR4, OR51E2, HAT1, MRPL13, NBR2, CDKN2AIP, LYRM9, TMEM165, HSD17B11, FBLN2, LAMTOR5, RASSF9, TANK, MAGOHB, FCF1, NDUFV2, RFPL2, HGF, COPS4, MFAP4, SLC44A1, GHR, TBP,
IL33, DLGAP1, COCH, GPX7, CPED1, SNX2, SNCAIP, ATP1A2, RAN, CHMP2B, DPT, ATF1, DPM1, PTGS2, NIPSNAP3B, RNF170, VRK1, YIPF6, HADHA, CDK1, KLHL29, TSNAX, TDP2, IL7, RPS7,
COXFA4, NTS, CR1, LRRC37A3, UPK1A, TRO, PHC3, MFSD11, EEF1E1, SNAPC1, FH, FLRT2, RFPL3, MRS2, GINS1, NDUFC1, DSG2, IFT52, HOXC5, KLK2, HMGXB4, EBLN2, MAP1LC3C, LMBRD1, PDHX,
ADAMTSL4, NSG1, GPN1, DCUN1D1, CRBN, PSMC6, AGGF1, TTC33, IGF1, PSMD12, SCRG1, ATP5PB, ADK, FGL1, PROX1, COA1, TTTY15, ZFHX4, CD28, GALNT1, LAMTOR3, S100A13, CFD, NSUN6, ST18,
MRPS10, TACSTD2, TFPI, OGN, ZC2HC1A, EIF1B, THAP1, PRRX2, FASTKD3, EBNA1BP2, DIP2A, RFC4, NDUFAB1, TMBIM4, DYNC2I1, NUDT9, MIR124-1HG

Decreased expression (212):
GADD45B, MSN, EPHB4, POLRMT, SH3BP4, LONP1, EEF2, TELO2, CHCHD7, HRAS, TADA3, VAC14, PLAG1, MEX3D, SQSTM1, CACNB3, DNM2, PLXNA2, TMEM115, BRPF1, RANBP2, ZNF263, SLC3A2, REEP4, SCTR,
CLTB, NOC2L, TRIP6, KANK1, RNF10, DAP, ARF1, NUP98, ADGRE5, AP2A2, ACTN1, ZRSR2, RHOD, CLN3, CAMSAP1, SAC3D1, ITGB1, MED9, ABLIM3, ENG, SLC7A5, GSK3A, CDKL5, CD81, TNKS,
VIM, ARIH2, COL4A1, PIEZO1, POLR2E, RNH1, CSNK1G2, ARHGEF10, TMCC1, MAPKAPK2, PLEKHM2, EDF1, TAF10, ZNF574, RASSF1, CHAF1A, FOXN1, ZNF408, CAPG, FOXN3, CLEC16A, MBD3, DGKZ, CD151, SART1,
ABCC8, ATP5F1D, SCLY, HSP90B2P, RNPEP, NCLN, DUSP4, COL4A2, MCM3AP, SGTA, HLA-DQA1, RHOG, DMWD, MAP3K11, GNB2, ZNF668, CUL3, SLC6A9, FGFR2, MED16, BHLHE40, PCSK7, SPTLC2, PNPLA6, ANKLE2,
ANXA2, SLC16A2, PRRC2B, CHST8, WIZ, CDC34, RNF2, TPP1, RNF208, KDM5A, AGPAT5, CELSR3, SOX9, WNK1, AP3D1, SYMPK, ZNF365, TBCD, PARD3, UAP1L1, PTBP1, SUN1, RPL13P5, DDX41, CREBBP,
CNPPD1, GPC1, CLN6, DOHH, KLC2, GLI3, POLE, RAB11FIP5, PLXND1, ITGB5, RELA, MICAL1, CACNA2D2, MTMR14, ITGA3, TRAPPC12, SRRT, EPRS1, CPAP, TRIM62, KLHL21, FBXW11, TNFRSF12A, SLC15A3, PLD3,
SNPH, GSPT1, TOLLIP, SNAPC4, RUFY1, CIT, SIN3B, ADIPOR2, TAF15, NPAP1, HSPBP1, CASR, MYO9B, STK25, DAPK3, CD74, MAD1L1, EHMT2, MLF2, JAG2, DYNC1H1, PANX1, MST1R, SIRT7, C2CD3,
NAPA, SCAMP4, CA5BP1, PCNT, CD44, ARHGEF12, RBCK1, ZYX, PPFIBP2, PAK4, MAP2K2, PIGQ, TGM2, HDLBP, FOXH1, SLC7A1, ATG9A, CLPTM1, IQGAP1, RAB17, GRINA, AGRN, CLCNKB, UBE2S, RAP1GAP2,
MOGS, NSMF, CDK6, ZFP36L1, ATF7IP, ASIC3, RANBP10, PARVA, PKP3, DHX30, EI24, CYB5R2

Gene list: BRD-K58070604
